Gene set: BRD-K60174629_Z-prolyl-prolinal_VCAP_6.0_h_10.0_um
Species: Homo sapiens
Database: Harmonizome dataset LINCS L1000 CMAP Signatures of Differentially Expressed Genes for Small Molecules
Set type: small molecule perturbation
Association: gene-small molecule associations by differential expression of gene following small molecule perturbation
Measurement: gene expression by L1000 assay

Increased expression (17):
- 1060P11.3
- BEX4 (brain expressed X-linked 4)
- DCN (decorin)
- DUOX2 (dual oxidase 2)
- GSTM3 (glutathione S-transferase mu 3)
- IGHD (immunoglobulin heavy constant delta)
- IL32 (interleukin 32)
- INSM1 (INSM transcriptional repressor 1)
- MEX3D (mex-3 RNA binding family member D)
- MT1X (metallothionein 1X)
- PLIN2 (perilipin 2)
- PLTP (phospholipid transfer protein)
- REG3A (regenerating family member 3 alpha)
- RGS5 (regulator of G protein signaling 5)
- SIRT3 (sirtuin 3)
- SPRY1 (sprouty RTK signaling antagonist 1)
- ST18 (ST18 C2H2C-type zinc finger transcription factor)

Decreased expression (22):
AKR1C3, AQP3, CCL20, CTSL, CXCL8, FGF13, GDF15, HOXB7, HOXC6, LAPTM4B, LRP10, LTBP1, NAAA, POSTN, PRR7, SIDT2, SLC7A1, TPM1, TSPAN8, TSPYL5, WSB2, ZMYM2
